Set: Benzanthrone
Species: Homo sapiens
Database: Enrichr library LINCS L1000 Chem Pert Consensus Sigs
Set type: genes differentially expressed after treatment with a drug or compound
Resource: https://maayanlab.cloud/sigcom-lincs/#/Download

Up-regulated or higher (246):
HLA-C, HERC5, DEFA4, BEX3, RGS20, SLC26A3, EMP3, FRMD4A, TOR1A, NPY1R, NXN, BHLHE41, PADI2, PLP1, BBOX1, CA2, KYNU, HAGH, CIAO3, PRPF6, AQP3, COBL, MED27, MS4A12, GABRP,
NDUFA9, CHST12, SQOR, SECTM1, MAGEA6, DHRS2, CASP7, TYRP1, WNT5A, TBX2, HMMR, FXYD3, TTLL4, PFKL, LY6E, IFI35, CD38, CALML5, COL6A2, MIA, PDLIM4, MAGEA12, OXA1L, ALDH3B2, CYCS,
NAA10, LDHB, TFAP2C, POU2AF1, CKAP4, MYBL1, FOXG1, VWA5A, SNAI2, MAGEA1, IDH2, SPINK5, NPEPL1, FGF1, MUC16, GPC3, PENK, CDKN2C, RTP4, MEIS2, SCNN1B, SPINK4, GSTK1, ORM1, EIF4A1,
APLP1, NCAM1, EMP2, PLAT, ARPC5, FAF1, CADM1, S100A8, TARBP2, KRT19, FJX1, NPRL2, CDC45, CRABP1, TTYH1, TMEM59, NPDC1, POP5, CDCA4, PDK1, ST6GALNAC2, EPN2, RNASET2, ELF3, TP53I3,
L1CAM, ARPC1B, SLC75A1, ADD3, TCF21, LOXL2, TBCC, LAMP5, MXI1, CXCL3, TMED9, AHCY, TRMT2B, POLR1E, CDCA3, PRAME, SHB, OASL, PODXL, DNAJA3, FRZB, SFRP1, JCHAIN, IFIT2, HOXB7,
DDX21, PRR5L, FOSL1, C1QBP, CTSA, B9D1, SOSTDC1, LCN2, STUB1, KCNF1, SLC26A2, MMP7, JADE2, IFI6, NTHL1, PROM1, CLTB, DHRS9, GUCY1A1, ABHD17A, MSLN, CHL1, UMOD, UCHL1, STEAP1,
EYA2, WNT5B, PUF60, GLA, CYBA, SELPLG, ITM2C, ROPN1B, ERAP2, RBM34, DLK1, TRIM29, SH3GLB2, TP53, NDUFS7, PDGFRA, CEACAM7, CSRP1, ITM2A, PITPNC1, CD48, PRR7, MX1, STK10, EIF5A,
ARHGDIA, SOX10, ABCG2, IER5, MTG1, THG1L, EIF1AY, WRAP53, KLK7, CXCL12, COL4A5, BIRC2, PLK1, FMO2, SLPI, MAGEA3, IFIT1, CHI3L1, P2RX5, SUV39H1, VCAM1, FANCG, COMMD4, KLK6, TCTN1,
MCOLN1, ATF3, PLSCR3, GPM6B, CCL5, COL9A3, OLFM4, TFPI2, DKK3, AMDHD2, MYBPC1, LZTS1, S100P, RPS4Y1, SLC6A14, TSPAN4, UGT2B28, RSAD2, EFHC2, LTF, CNP, PDGFD, PPIF, SLC25A13, TNFRSF17,
COL9A2, IFIT3, CXCL8, SERPINA5, IL6R, SORBS3, TSPAN8, P3H2, THY1, ZG16, SLC5A6, SYDE1, CX3CL1, LYPD1, EDN3, ARG1, FGFR3, CASP1, HILPDA, DCT, ZNF185

Down-regulated or lower (244):
AKR1C2, COX7A1, CDH5, CAPG, TFF1, ATP2B1, GSTT1, TBC1D9, PRKCI, NAV2, LEPR, CTSZ, MAP3K5, SLC33A1, GPX3, PCK2, GTF2H5, CHD9, MGAT2, MKNK2, CD55, SEC24D, GSTA1, ACSL1, TIPARP,
CEMIP, SCD, DAB2, TGIF1, ALDH2, DPYSL3, ARFGAP3, MRPL13, SLC3A1, LAMP3, LRRC40, SEC61G, PTPRE, SH3YL1, CFD, AHNAK2, TBC1D16, NPC1, FILIP1L, DPP4, TPD52L1, EIF2AK3, APH1A, CD93, CRYM,
YES1, SLC19A2, PSD3, SIAH2, SELENBP1, AFF1, ITGAV, AZGP1, TMEM41B, STATH, MACF1, HLX, KDR, WDFY3, RNASE6, PPIB, AGR2, SQLE, ARMCX2, ALOX5AP, GABARAPL1, C1D, RCAN2, TBC1D4, TENM1,
HMGCS1, JARID2, VWF, THBD, DOCK9, DSE, TOB2, TSPAN13, STX1A, CCNI, GAB2, UFL1, TLR4, SPARCL1, OSBPL8, GALNT6, RGCC, GOLM1, SLC1A3, GRK5, SQSTM1, SPINT2, PRRC1, CDKN1A, ARID4A,
NMU, MSMO1, TMEM14B, CA12, SRC, ATP10D, ABHD2, C1QB, PPARD, SPOCK1, ARG2, FABP4, TUBB6, DDIT4, PLA2G2A, SEL1L, COPB2, HS3ST1, DBI, ARHGAP29, NUSAP1, SLC39A8, PMP22, AKAP11, DMXL1,
GCNT1, SELENOP, API5, FNBP1L, FRY, DES, PXDC1, IRS2, IRF8, MSRB2, TNC, MCFD2, PRP4K, ATP2A2, MID1IP1, PCLAF, NRP1, MAOA, FOXN3, CPE, CRYAB, NFAT5, ATP13A3, TBL1XR1, ZSCAN31,
GJA1, ITGA5, FLRT3, SNRPG, C2CD5, ZNF532, APOLD1, CES2, KDM6A, HNRNPH3, ALDH1A1, LSM5, TCF4, DSTN, IMPA2, RNF6, WDR7, AP3S1, USP7, SMPDL3A, CERS6, RPS6KA2, STK26, TRPS1, MFAP5,
SLC7A8, CTSB, JAK1, CYP1B1, COL15A1, NUPR1, BAZ2B, PFDN4, PLPP1, MAF, CCNG2, MAP7, CST3, IGFBP6, KLK3, IL32, SCAF8, ADIRF, JMJD1C, COBLL1, S100A6, ABCA1, INSIG2, EIF4G1, VPS28,
SLC39A6, SPRR1B, RUFY3, RTN1, BASP1, POLR1D, PDGFC, ACKR1, LIPG, RASSF2, ARMCX3, YBX3, FOXO1, CCL19, BTG1, MS4A4A, BEX4, PTGIS, TRIM22, KLHL2, GLRX, ERH, FAM3C, SLC7A11, NDRG1,
RDH11, HERPUD1, TIMM9, NRIP1, YTHDC2, FHL1, IDH1, CELF2, CTSH, VAMP8, CHRDL1, GPNMB, OSBPL10, FTH1, ZNF432, NR4A2, HBB, NFIL3, RRAS2
